# MAP4K3 knockdown 96h HT29

Organism: Homo sapiens
Source: Enrichr library L1000 Kinase and GPCR Perturbations
Set type: genes differentially expressed after knockdown, knockout, mutation or overexpression of the named gene
Resource: https://clue.io/

Up-regulated or higher (300):
ABCA2, ACLY, ADAM30, ADAMTSL2, ANGPTL7, ANKLE2, APBA1, APBB3, ARB2A, ARHGAP33, ARHGEF2, ASXL1, ATF5, ATF7, ATP12A, ATXN2L, AVPR1A, BMP1, BORCS8, BRSK2, BTK, BTN2A3P, BTRC, C22orf46P, CACNA1B,
CACNA1E, CBX8, CDK5R1, CDX4, CFAP74, CHRNB1, CHRNB4, CHTOP, CLP1, COLQ, CRHR1, CRYBA1, CRYBB3, CRYGC, CST8, CT55, CTRL, CYSLTR1, DCAF8, DDIT4, DDX49, DEDD, DNAAF8, DNAH2, DNAJC16,
DOCK5, DOCK9, DOT1L, DPF3, DRD4, EDRF1, EEF1AKMT2, EFCAB14, EFNA5, EIF2S2, ELL, ENG, ERC1, ERC2-IT1, ERVMER34-1, FAIM, FEZF2, FFAR3, FGF21, FOXC2, FOXD2, FOXD3, FOXL1, FOXO4, FSTL4,
FZD8, GABRG3, GLP2R, GNAT1, GNL3LP1, GPR25, GPR45, GPR75, GRIN2D, H3-4, HDAC6, HERC6, HES2, HEXA-AS1, HIC1, HIF1AN, HLCS, HNRNPM, HSD17B10, HTR5A, HTR7P1, HUWE1, ICAM5, IFNA6, IL17A,
IL4, INSRR, INTS3, IRGQ, KAT2A, KATNIP, KAZALD1, KCNA2, KCNC2, KCNG1, KIAA0087, KIF26B, KIR3DX1, KLHL9, KSR1, KXD1, L3MBTL1, LFNG, LHX5, LINC00588, LINC01963, LINC03124, LOC100093698, LOC100131532, LOC100507424,
LPO, LRP1, MAP2K5, MAP2K7, MAPK4, MAU2, MECP2, MED9, MGAT5, MIR600HG, MKRN3, MOS, MPIG6B, MRPS12, MTERF4, MTHFD2, MTHFSD, MTUS2, MUSK, MYBBP1A, MYL7, MYOD1, MZF1, NAA80, NEU2,
NHERF2, NIPAL3, NME8, NOL10, NOP16, NOS3, NPFFR1, NPHP1, NPHS1, NTSR1, OPRD1, PART1, PAX4, PCDH11X, PCDHGA3, PCNX2, PDCD11, PDE3A, PHAF1, PHGDH, PHLDB1, PI4K2A, PIWIL2, PKP4, PLEKHH3,
PLOD3, PLPPR2, PLXNB1, POFUT1, POLR1C, POLR2A, POP1, POU3F3, PPFIA2, PRAF2, PRDM8, PRELID3A, PRKCQ, PRRG2, PRSS53, PTCH2, PVR, PVT1, PYGO1, RAB11B, RAB40AL, RABEP2, RAD52, RANBP17, RASAL2,
RBM34, RBP3, RHO, RNPS1, ROBO4, RPAIN, RPAP1, RPIA, RPL10, RPL12, RPL13A, RPL7, RPS12, RPS6, RXFP3, SAA3P, SAFB, SATB1, SCTR, SH2B1, SHH, SIK3, SIPA1L3, SLC13A2, SLC24A1,
SLC25A42, SLC35B1, SLC35H1, SLC49A3, SLC4A5, SLC7A4, SLIT3, SMARCAL1, SMARCC1, SMOX, SNAI1, SNAPC2, SND1, SOX12, SPTBN4, SPTBN5, SREK1, SSTR1, SYNCRIP, SZT2, TACR1, TAOK2, TAS2R7, TBL1Y, TBX5,
TCP11L1, TESPA1, THG1L, TIAM1, TIMM10, TMEM8B, TMOD2, TNFRSF13B, TNFSF9, TNR, TNXB, TRAF2, TRBC2, TRIM3, TSR1, TSR3, U2AF2, UBE4B, UBQLN2, UBXN1, UPF1, URB1, USP46, VAV3, VENTXP1,
WDR77, WIZ, WNT1, WRNIP1, WSCD2, XYLB, YIF1B, ZBTB39, ZBTB7A, ZIC4, ZNF197, ZNF202, ZNF3, ZNF324, ZNF324B, ZNF335, ZNF343, ZNF408, ZNF471, ZNF549, ZNF556, ZNF614, ZNF771, ZNF778, ZSWIM1

Down-regulated or lower (300):
CDC20, ELP1, RPS24, VN1R1, TSG101, GPRIN2, KCNA4, MIA2, ADCK2, EEF1A1, GAS8-AS1, PYHIN1, THOC5, ACHE, SNTG2, BCL2L13, EDDM3B, RLBP1, ZPBP, XRCC3, FZR1, RFC3, VPS26A, TBX1, STRADA,
CIB2, CYLC1, SEMA3B, RPL39, CDC73, ACAP2, LOC100507009, GRIN2B, RAE1, ASIP, BLTP3B, SMIM2, CHAF1B, ACADS, MC5R, OCLM, CYLC2, NPC1, CCND3, CAT, MYEF2, HCG4B, USP29, ARHGEF12, VAPB,
CHAF1A, PER3, AGRP, EIF4ENIF1, NCAPH, RUNDC3B, FBXO21, CDCA8, NDUFB2, RPL32, PSKH1, HDHD5, FOXE3, CCR8, LDB3, FANCG, DRG1, SLC35A1, HPRT1, ELSPBP1, RPS15, PSG7, RPL9, RBM48, CUL3,
PHLPP2, TRNAU1AP, BEAN1, RITA1, MRTFA, UBE2L3, GNAS, PSMD4, AFF2, HS2ST1, ACOT11, PRKACG, RPS23, LYRM9, LYZL6, RANBP1, PRDM9, RHBDD3, DNAJC8, ADRA1D, KCNQ3, CALCR, KLHL22, MTFR1, ADAM7,
SIGLEC6, DHDDS, MAS1, RPL41, DSCR4, TAF6, RAD51, POM121L2, CRISP1, LOC100131825, CFAP46, TEX15, PIK3R4, EVI5, NOL12, CD58, GRM1, STOML1, RRP7A, KLHDC2, CHMP4A, CCHCR1, PARD6A, RNH1, KIF25,
CLTC, RNF185, TADA2A, RPS4X, EPPIN, RND2, HFE, SEC24B, RBMY2FP, RGS7, TPT1, DNM1L, PSME1, PLCL2, RPS18, SCFD1, FEN1, NPY4R, ICMT, GDPD2, ACRV1, TRPM3, TDRD1, TXNRD2, RECQL5,
SMIM14, UBC, TOP3A, EDDM3A, CRYBB2P1, MTNR1A, ZNF529, CHEK1, H2BC11, CASP3, ITM2B, GSN-AS1, ITPKA, ANO2, PSMD7, TIMELESS, DERA, PCBD1, DNAL4, DMC1, IMPG2, MCF2, MED4, MBD2, MCM5,
XIAP, SOX3, TEX13A, USP33, ODAD2, GLP1R, CADM3, RAB2A, CSE1L, HERC3, PLSCR2, EDN2, PRDM5, TLE1, RIMS3, AMBRA1, CNGB1, FAHD2A, OR10J1, FLOT1, ARMC7, PKMYT1, RAB22A, KIR2DL1, DUS2,
AQP7, COG2, ZNF219, TCP11, TRAIP, PARP1, SRP9, ELOVL6, UBASH3A, OR2B6, RPL21, SLC25A30, VAX2, WFDC8, MTMR3, FSHR, PPP1R2C, PAX3, NTRK3, NPY2R, UBA3, NDUFA5, GPC1, LOC100287483, RPS10,
NCAPH2, PLCH1, SLC11A2, CSTF1, PSMC2, CCDC15, SPAM1, DDB2, SRPK2, ANXA11, MUTYH, TEX14, MAGEB4, DCC, MDH1, ZNF280B, TSPAN4, OR7E19P, PYCR3, RHEB, TRIP11, AURKA, FANCA, AKAP6, NUP37,
INKA2, RPL7A, TAS2R3, USP14, KLHL36, MASP1, SPINT3, CYP3A43, SPAG11B, CLSPN, THAP7, RPLP0, NCKIPSD, RPLP1, TULP2, CBY1, MRPL35, HCFC2, CSPG5, RPL27, IKZF1, ATP6V0A2, CUL5, OR5I1, SMPD2,
SLC1A7, SLC18A1, RPL23A, KLHL4, GPR32, ABCD4, RNGTT, GTSE1, GPX5, GSTA3, DDX25, PPP2R2B, PPCDC, FEZ2, CRCP, LINC01587, ANKRD46, IFNA4, PAX7, OR12D3, E2F1, AMOT, DHRS7, CRYGB, CALM2
